Gene list: Genes Changed In Cerebellum Of 1 D ATXN2Q127 Mice E-MTAB-6293
Species: Mus musculus
Database: Enrichr library HDSigDB Mouse 2021
Study: E-MTAB-6293
Set type: gene signatures collected for Huntington's disease research
Resource: https://www.hdinhd.org/

Genes (77):
Tac4 Itga11 Crebbp Foxk1 Kcnk9 Disp2 Angptl3 Usp10 Med12 Nat8f6 Socs5 Grk1 Krt86 Lrp1 Sgk2 Mbd3 Ncam1 Pelp1 Abcb5 Impg2 Cabp2 Sgcd Zmiz1 Adgre5 Stmn4
Atoh7 Krt24 Kcnj10 Proser1 Alpi Abra Tpt1 Adra1d Med13l Vwa7 Cdc50b Hsd17b11 Col1a2 Rraga Fasn Prrc2c Cripto Ksr2 Gsto2 Ccer1 Lsmem1 Capn11 Lsamp Mustn1 Prpsap1
Syvn1 Nid1 Nrxn3 Gldc Creb3l2 Cd248 Hspg2 Notch1 Tsc2 Hnf1a Comp Pdgfrb Atxn2 Tnfsf13 Fryl Tmem207 Map1a Slc6a9 Kmt2a Zfp42 Hivep3 Serpinb12 Fam20a Nlgn2 Ppef2
Uqcrq Phyhip
